Perturbed factor: ZNF708 (DataSet_01_130)
Species: Homo sapiens
Database: KnockTF
Method: differential expression after knockdown or knockout of a transcription factor or cofactor; direction is not given

Most changed genes, in the source's order (500):
POSTN, MAP2, SCN7A, PHYHIPL, MMP1, USP53, DDAH1, SLFN5, SYNDIG1, CXADR, TGFB3, NEDD9, HPSE, F3, CCN2, SI, MRAP2, TUBA1B, FGL2, H2BC21, SLC25A33, PRSS35, ANXA3, PAPSS2, ALCAM,
ACBD7, STMN3, DNAJB6, SFRP1, AJAP1, CHRNB1, BMPR1B, FIGN, MOXD1, KLKB1, RASL11B, WDFY1, SYT11, CALB1, NLGN1, EPHA6, GLDC, TMCO1, MOSPD1, KCNK3, DPP10, LIN7A, FRY, ARFGEF3, TMEM100,
FABP4, CREB3L2, RASL11A, ELOVL4, PCDH11X, ZNF28, TNFRSF12A, FAM114A1, BPNT1, FZD6, NDRG1, NCEH1, LGALSL, DCK, BMAL2, NMUR2, CHMP5, RCN2, KLF10, SLC44A2, ELOVL2, SHTN1, AFF3, ZNF385D, PREX2,
PATJ, HAND1, KRTAP4-12, TNC, KBTBD8, CCNE2, GFRA1, WDPCP, CABCOCO1, THY1, ATP1B2, LY6H, PTGS2, YWHAZ, SLC2A1, RBM11, ADAMTS1, ATAD2B, LNX2, ANGPTL2, CNIH3, AVPI1, KIF21A, FUOM, DIPK1B,
SLC25A40, CCN1, TC2N, SF3B6, TCP11L2, OR2AE1, C9, CCDC80, ZNF417, PLA2G4A, NBN, C4orf33, CACNG4, VANGL1, OLR1, SH3YL1, PLEKHF2, SPIRE1, E2F8, CD248, QTMAN, CAPN2, CREG1, GALNT7, LRRN4CL,
RNASE3, EFR3B, WASF1, H4C3, F11R, ARK2N, ENTPD1, LRRC49, CTSO, DNAJB4, OSTCP1, ADCYAP1R1, ISLR, NCKAP5, MEF2A, LCLAT1, JUN, SERPINF1, ST3GAL1, BBOF1, IFNGR1, SNX10, EIF2S2, H2BC5, SATB2,
TPMT, MYOF, CYP1A1, LINC00265, RNF152, IFRD1, AIG1, FAM163A, P3H2, KLHL23, NME7, FAM111B, PLPP3, HAS2, SDHD, LPCAT2, ITGA11, ERBB3, CHPF, BOC, SCOC, RAB11A, GALNT9, CHST2, PMAIP1,
SNTB1, SSX2IP, NAV3, PRR16, DUSP3, RBMS2, MAP1B, TIAM2, MERTK, CREB3L1, NDUFB3, HEY1, GPAT3, PLXDC2, AEBP1, MTMR6, STAP1, VCX, PIEZO2, RHOB, RNFT2, KIF5C, CXXC4, CCL8, MOV10,
TXNRD1, LOC25845, TNFSF4, KIF3A, RPIA, COLEC10, FYTTD1, ST8SIA1, CYP4V2, CEP55, DIAPH3, MT1IP, RRAGC, KIF20B, ANP32D, TP53INP1, SORBS1, KHK, GSR, KIF23, SGK1, ATF1, ADGRB1, PSD3, CAV1,
SMPDL3A, SLC25A51, ZDHHC13, TRIM2, CAMK2N1, DKK2, MED16, B4GALT1, IL1R1, TTN, FAM111A, MYO1D, DOCK5, GOLT1B, TRAPPC2, KRTAP21-2, SLC7A11, DEPTOR, PPM1K, NCAM2, B4GALT6, RETREG1, ANKRD36B, CTSL, TTC39A,
AMOTL2, CARNMT1, MR1, SUGT1P3, LOC286367, MACIR, GJB2, TPD52, EML1, H2BC18, PTP4A3, IQGAP3, LMBRD1, BAHCC1, PBK, PLS1, OR5AK2, CHML, LRP1B, GRIK2, RASEF, POM121, TMEM178A, IL1RAPL1, RIT1,
DPPA3, NPY1R, KANSL1L, SLC20A1, ASIC1, WWC2, SERF1A, ACSM3, PAMR1, SPINT3, MAN2A1, EOMES, TBX20, IFNL2, KRTAP2-2, SCD5, CCKBR, BTG3, SLC31A1, RALGPS1, H3C1, ME1, GMNN, DUSP8, RAET1L,
ACTA2, NUDT14, NYNRIN, FADS1, PALS1, ODC1, SNAI2, BAMBI, SLPI, MNS1, NDFIP2, EXTL2, CORO1A, CDC27, AGBL3, TAFA2, PDIK1L, CAMK4, LMAN1, LNPK, PDE1C, MTDH, LAMC1, PPARGC1A, MSRB3,
PTPN21, PCDH17, CTNNAL1, CDS1, ATP8A2, FYCO1, ZNF552, TMEM198, ARG2, SERINC5, SKA1, CDKN2C, SLC43A1, ZNF521, RAF1, TAAR1, SDE2, IFIT1, SIRPA, BASP1-AS1, BCL6, ADAMTS9, PKIA, TK1, CBLL2,
HSPB6, MYCN, USP44, ST13P4, DCBLD2, DIRAS1, TENM1, PRKCB, SOCS4, SLC25A22, CDC6, FNTB, PGAP1, FGD5, VEZT, CD44, ZBED8, APIP, EXPH5, STK17B, KPNA5, SLTM, H2AC12, MC3R, BTBD3,
SERPING1, EOGT, DKK4, PCDH10, PRSS1, H1-2, GPR160, SNCAIP, TIMP3, SLC38A5, HINT1, JUND, EFL1, NRG4, SEH1L, DUSP14, NLN, CPED1, YWHAH, P2RX5, ZFP69B, H2AC17, SSX6P, GCA, PRKAB2,
CMSS1, ABCA12, SBDS, PLCE1, ZDHHC20, CNIH2, NAPB, NCAPG, LOC442454, TMEM170A, HNRNPA1, CLDN12, CLDN1, NFKBIZ, ADGRA2, MAML3, SLC23A2, ZNF423, FAABTP, ERLIN2, TSKU, UBR7, SEC61A2, DPH3, SIPA1L2,
BLNK, PKP2, GLS, OR1D5, SLIT3, LATS2, MDK, TRIM62, S1PR2, KCNA1, SMU1, CMTM3, FAM110B, PPP1R3A, CPT1A, LRRTM2, IFI44, TMEM268, NOTCH3, SV2A, FREM2, EMP2, GALP, TRIB2, TWSG1,
THOC7, SLC6A9, ABRACL, RNF125, EFEMP1, SH3RF1, CAVIN2, TBX5, WASF3, ANTXR1, EIF4H, CDCA8, DDIT3, GPR12, GNG5, ARHGDIB, PIK3CB, VEGFA, ARHGEF6, MLEC, RPP40, H4C8, LYRM7, SIM2, ADK,
DCPH1, TMEM38B, PARD6B, SMIM14, ANP32E, PCYOX1, LBP, ARL6IP5, CTNNB1, DIPK1A, H4C4, GNAI1, SLC16A1, CHCHD1, TOP2A, DNAJC6, GINM1, MVB12B, EEF1A2, ZNF92, MINPP1, ANGPT1, CBR3, CHN2, TAS2R5
